Mitoxantrone (dihydrochloride)_A498
Homo sapiens, Harmonizome dataset Tahoe Therapeutics Tahoe 100M Perturbation Atlas

Mitoxantrone (dihydrochloride) perturbation in A498 cell line (Tahoe Therapeutics)

Set type: drug perturbation
Association: gene-drug perturbation associations by differential expression of gene following drug perturbation
Measurement: gene expression by RNA-seq

Increased expression (100):
- ZCCHC7 (zinc finger CCHC-type containing 7)
- FRMD4A (FERM domain containing 4A)
- GPC6 (glypican 6)
- FNDC3B (fibronectin type III domain containing 3B)
- SERPINE1 (serpin family E member 1)
- PLK2 (polo like kinase 2)
- PABPC1 (poly(A) binding protein cytoplasmic 1)
- TOP2A (DNA topoisomerase II alpha)
- TXNRD1 (thioredoxin reductase 1)
- ASPH (aspartate beta-hydroxylase)
- TPM3 (tropomyosin 3)
- HIPK2 (homeodomain interacting protein kinase 2)
- MYH9 (myosin heavy chain 9)
- PRKDC (protein kinase, DNA-activated, catalytic subunit)
- DIAPH3 (diaphanous related formin 3)
- CENPF (centromere protein F)
- VMP1 (vacuole membrane protein 1)
- MBNL1 (muscleblind like splicing regulator 1)
- MSN (moesin)
- CSF1 (colony stimulating factor 1)
- ARIH1 (ariadne RBR E3 ubiquitin protein ligase 1)
- VCAM1 (vascular cell adhesion molecule 1)
- RND3 (Rho family GTPase 3)
- MTHFD2 (methylenetetrahydrofolate dehydrogenase (NADP+ dependent) 2, methenyltetrahydrofolate cyclohydrolase)
- SOD2 (superoxide dismutase 2)
- KYNU (kynureninase)
- MBNL2 (muscleblind like splicing regulator 2)
- GOLGB1 (golgin B1)
- KMT2C (lysine methyltransferase 2C)
- SPTBN1 (spectrin beta, non-erythrocytic 1)
- HDGF (heparin binding growth factor)
- GLIS3 (GLIS family zinc finger 3)
- ESYT2 (extended synaptotagmin 2)
- KTN1 (kinectin 1)
- CRIM1 (cysteine rich transmembrane BMP regulator 1)
- TTC3 (tetratricopeptide repeat domain 3)
- HIVEP2 (HIVEP zinc finger 2)
- ADAM9 (ADAM metallopeptidase domain 9)
- NR3C1 (nuclear receptor subfamily 3 group C member 1)
- BIRC6 (baculoviral IAP repeat containing 6)
- BIRC3 (baculoviral IAP repeat containing 3)
- TPM4 (tropomyosin 4)
- GFPT1 (glutamine--fructose-6-phosphate transaminase 1)
- NFIB (nuclear factor I B)
- CLTC (clathrin heavy chain)
- PDLIM5 (PDZ and LIM domain 5)
- NRP2 (neuropilin 2)
- MYADM (myeloid associated differentiation marker)
- CKAP5 (cytoskeleton associated protein 5)
- EPRS1 (glutamyl-prolyl-tRNA synthetase 1)
- UBA6 (ubiquitin like modifier activating enzyme 6)
- HSP90AB1 (heat shock protein 90 alpha family class B member 1)
- AKAP9 (A-kinase anchoring protein 9)
- LPP (LIM domain containing preferred translocation partner in lipoma)
- TRAM1 (translocation associated membrane protein 1)
- SLC7A11 (solute carrier family 7 member 11)
- WAC (WW domain containing adaptor with coiled-coil)
- SKAP2 (src kinase associated phosphoprotein 2)
- CANX (calnexin)
- EIF4G1 (eukaryotic translation initiation factor 4 gamma 1)
- CD44 (CD44 molecule (IN blood group))
- SPAG9 (sperm associated antigen 9)
- JAK1 (Janus kinase 1)
- DSTN (destrin, actin depolymerizing factor)
- IMMP2L (inner mitochondrial membrane peptidase subunit 2)
- SF3B1 (splicing factor 3b subunit 1)
- ANXA1 (annexin A1)
- TPR (translocated promoter region, nuclear basket protein)
- ASH1L (ASH1 like histone lysine methyltransferase)
- COPA (coat protein complex I subunit alpha)
- GIGYF2 (GRB10 interacting GYF protein 2)
- TEAD1 (TEA domain transcription factor 1)
- ZFP36L1 (ZFP36 like 1 zinc finger CCCH-type)
- SPIDR (scaffold protein involved in DNA repair)
- PBX1 (PBX homeobox 1)
- AKT3 (AKT serine/threonine kinase 3)
- YWHAQ (tyrosine 3-monooxygenase/tryptophan 5-monooxygenase activation protein theta)
- SRRM2 (serine/arginine repetitive matrix 2)
- EFNA5 (ephrin A5)
- ASAP1 (ArfGAP with SH3 domain, ankyrin repeat and PH domain 1)
- NSMCE2 (NSE2 SUMO ligase component of SMC5/6 complex)
- CDK13 (cyclin dependent kinase 13)
- TPX2 (TPX2 microtubule nucleation factor)
- CPAP (centrosome assembly and centriole elongation protein)
- ANKIB1 (ankyrin repeat and IBR domain containing 1)
- SND1 (staphylococcal nuclease and tudor domain containing 1)
- ADAM10 (ADAM metallopeptidase domain 10)
- FAF1 (Fas associated factor 1)
- SUCO (SUN domain containing ossification factor)
- CSPP1 (centrosome and spindle pole associated protein 1)
- ELOVL5 (ELOVL fatty acid elongase 5)
- PDIA3 (protein disulfide isomerase family A member 3)
- DST (dystonin)
- COG5 (component of oligomeric golgi complex 5)
- VPS13B (vacuolar protein sorting 13 homolog B)
- CHD9 (chromodomain helicase DNA binding protein 9)
- ANLN (anillin, actin binding protein)
- PSME4 (proteasome activator subunit 4)
- FAM120A (family with sequence similarity 120 member A)
- SMG1 (SMG1 nonsense mediated mRNA decay associated PI3K related kinase)

Decreased expression (100):
TMSB10, HLA-B, HSPA5, TPT1, FTL, RPL35A, RPL23, RPL34, NDRG1, CXCL8, RPS24, RPL26, RPS19, HLA-C, RPS4X, GAPDH, RPLP1, GDF15, RPS6, RPL31, IFI16, RPS8, RRBP1, RPL9, TFPI,
LOXL2, RPLP2, RPS21, RPL12, SLC5A3, OSMR, B2M, CP, CD82, RPS20, RPL30, OSBPL3, RPL28, STAT1, RPL37A, GNAS, COTL1, RPS27A, LAMB3, FAM107B, DDX5, HM13, RPL35, RPL38, S100A9,
CCL2, MT2A, UQCRB, S100A11, SEMA4B, RPL27, CTSD, PARP14, RPL19, S100A6, IFI6, ABCA1, RPS17, CADM1, S100A10, HMGB1, RPS12, COL5A1, NAP1L1, FKBP10, RPS13, LGALS1, RTN4, TFPI2, LOC112694756,
MYL12A, CD63, RPL11, RHEX, VCL, RPL37, PAX8, ARPC2, HLA-A, HNRNPA2B1, ZC3HAV1, RPL36A, APOL1, APOL2, ANKRD33B, SEC61G, SLC16A3, IFI27, ACSL4, ARF1, COXFA4, OAZ1, RPS14, ITGA3, COX4I1
